Organism: Homo sapiens
Source: Harmonizome dataset LINCS L1000 CMAP Chemical Perturbation Consensus Signatures
Set type: small molecule perturbation
Association: gene-small molecule associations by differential expression of gene following small molecule perturbation
Measurement: gene expression by L1000 assay

Increased expression (5):
ABCB6 BBX GVINP1 CD40 RPS6KA5

Decreased expression (8):
POLR2I, COX6B1, PSMD8, CAPNS1, TMEM147, GASK1B, RGS4, IQSEC2

Gene list: BRD-K28812281
